Set: BC-36-PL31_0.01uM
Species: Homo sapiens
Database: Harmonizome dataset NIBR DRUG-seq U2OS MoA Box Gene Expression Profiles
Description: Dose=0.01uM, Idelalisib, lipid kinase inhibitor;Phosphatidylinositol 3-Kinase delta (PI3Kdelta) Inhibitors targeting PIK3CD (Novartis, 11625818)
Link: https://pubchem.ncbi.nlm.nih.gov/compound/11625818
Set type: drug perturbation
Association: gene-drug perturbation associations by differential expression of gene following drug perturbation
Measurement: gene expression by RNA-seq

Increased expression (110):
RPLP2, S100A9, FAU, DDTL, UBA52, RPL18A, RPS14, NDUFA11, LGALS1, RPLP1, RPL28, COX5B, RPS9, NAA38, UQCR10, RPL41, RPS5, S100A6, C12orf57, BOLA2B, GSTP1, NDUFB11, POLR2L, RPS15A, RPL36,
ROMO1, C19orf33, COX8A, RPS21, RPS10, RPL35, ATOX1, TMEM258, RPS11, CISD3, SELENOM, UXT, MRPL13, S100A2, SSR4, POLR2I, LAGE3, RPLP0, RPS19, UQCR11, NDUFA13, ZNHIT1, GUK1, RPS18, RPL18,
RPL37A, COX4I1, RPS15, COX6A1, COX7C, RPS16, PFDN5, MZT2B, TNNT1, MRPL14, UBL5, CENPX, PSMB3, PSMB6, COX6B1, ANTKMT, RNF181, RPS29, MRPL41, RPL34, DGCR6L, GGT1, PGP, OST4, ELOB,
TMSB10, MRPL40, CHCHD2, RPS3, UQCC2, NDUFB7, URGCP-MRPS24, ECI1, RPS27, MZT2A, C5orf46, ZNRD2, SNRPD2, NDUFS7, TMEM256, GPX1, ATP6V0B, C22orf39, RPL8, RPL15, EMC6, MRPL51, MYL12B, GPX4, PHPT1,
RPL13A, UBC, MT1E, NDUFS8, LSM7, RPL35A, CHURC1-FNTB, NDUFA3, MRPL52, LAMTOR4

Decreased expression (9):
TARDBP DKC1 ACTG1 NDN ADD1 ARF1 CEBPB MCM3 YBX3
